Organism: Homo sapiens
Source: Harmonizome dataset Tahoe Therapeutics Tahoe 100M Perturbation Atlas
Set type: drug perturbation
Association: gene-drug perturbation associations by differential expression of gene following drug perturbation
Measurement: gene expression by RNA-seq

Increased expression (100):
- FN1 (fibronectin 1)
- HSPA5 (heat shock protein family A (Hsp70) member 5)
- HSP90B1 (heat shock protein 90 beta family member 1)
- LAMB3 (laminin subunit beta 3)
- MYH9 (myosin heavy chain 9)
- PLEC (plectin)
- CANX (calnexin)
- RPL4 (ribosomal protein L4)
- ASPH (aspartate beta-hydroxylase)
- FNDC3B (fibronectin type III domain containing 3B)
- LAMC2 (laminin subunit gamma 2)
- NPM1 (nucleophosmin 1)
- RPL3 (ribosomal protein L3)
- HSPA8 (heat shock protein family A (Hsp70) member 8)
- HSP90AB1 (heat shock protein 90 alpha family class B member 1)
- EEF1A1 (eukaryotic translation elongation factor 1 alpha 1)
- MAL2 (mal, T cell differentiation protein 2)
- NAMPT (nicotinamide phosphoribosyltransferase)
- ERRFI1 (ERBB receptor feedback inhibitor 1)
- EEF2 (eukaryotic translation elongation factor 2)
- TRIO (trio Rho guanine nucleotide exchange factor)
- AHNAK (AHNAK nucleoprotein)
- BHLHE40 (basic helix-loop-helix family member e40)
- IGFBP3 (insulin like growth factor binding protein 3)
- ERO1A (endoplasmic reticulum oxidoreductase 1 alpha)
- APP (amyloid beta precursor protein)
- DCBLD2 (discoidin, CUB and LCCL domain containing 2)
- YWHAZ (tyrosine 3-monooxygenase/tryptophan 5-monooxygenase activation protein zeta)
- DSPP (dentin sialophosphoprotein)
- HNRNPA1 (heterogeneous nuclear ribonucleoprotein A1)
- ELL2 (elongation factor for RNA polymerase II 2)
- TMSB4X (thymosin beta 4 X-linked)
- PABPC1 (poly(A) binding protein cytoplasmic 1)
- SPTBN1 (spectrin beta, non-erythrocytic 1)
- TXNRD1 (thioredoxin reductase 1)
- CTNNB1 (catenin beta 1)
- HNRNPA2B1 (heterogeneous nuclear ribonucleoprotein A2/B1)
- TBL1XR1 (TBL1X/Y related 1)
- MATR3 (matrin 3)
- FXR1 (FMR1 autosomal homolog 1)
- HNRNPU (heterogeneous nuclear ribonucleoprotein U)
- ANXA5 (annexin A5)
- FTH1 (ferritin heavy chain 1)
- EIF4G2 (eukaryotic translation initiation factor 4 gamma 2)
- YBX1 (Y-box binding protein 1)
- PJA2 (praja ring finger ubiquitin ligase 2)
- IRF6 (interferon regulatory factor 6)
- ITGB1 (integrin subunit beta 1)
- HIF1A (hypoxia inducible factor 1 subunit alpha)
- PPP1R15A (protein phosphatase 1 regulatory subunit 15A)
- NAV2 (neuron navigator 2)
- MAP4K4 (mitogen-activated protein kinase kinase kinase kinase 4)
- DHX9 (DExH-box helicase 9)
- TNIP1 (TNFAIP3 interacting protein 1)
- KDM3A (lysine demethylase 3A)
- GRB10 (growth factor receptor bound protein 10)
- SNX9 (sorting nexin 9)
- MBOAT2 (membrane bound glycerophospholipid O-acyltransferase 2)
- ADAM9 (ADAM metallopeptidase domain 9)
- TFG (trafficking from ER to golgi regulator)
- SMG7 (SMG7 nonsense mediated mRNA decay factor)
- SDC4 (syndecan 4)
- IQGAP1 (IQ motif containing GTPase activating protein 1)
- SPTAN1 (spectrin alpha, non-erythrocytic 1)
- SMAD3 (SMAD family member 3)
- TPM3 (tropomyosin 3)
- EIF3A (eukaryotic translation initiation factor 3 subunit A)
- NCKAP1 (NCK associated protein 1)
- MACF1 (microtubule actin crosslinking factor 1)
- USP3 (ubiquitin specific peptidase 3)
- CTNNA1 (catenin alpha 1)
- RPL14 (ribosomal protein L14)
- MARCHF6 (membrane associated ring-CH-type finger 6)
- PPARD (peroxisome proliferator activated receptor delta)
- PDIA4 (protein disulfide isomerase family A member 4)
- PAPOLA (poly(A) polymerase alpha)
- KRT8 (keratin 8)
- DHX15 (DEAH-box helicase 15)
- EIF4B (eukaryotic translation initiation factor 4B)
- HOOK2 (hook microtubule tethering protein 2)
- MYO5B (myosin VB)
- PPP2R2A (protein phosphatase 2 regulatory subunit Balpha)
- NUP58 (nucleoporin 58)
- KRT7 (keratin 7)
- ANXA1 (annexin A1)
- MEF2A (myocyte enhancer factor 2A)
- EIF4A2 (eukaryotic translation initiation factor 4A2)
- USP9X (ubiquitin specific peptidase 9 X-linked)
- GARS1 (glycyl-tRNA synthetase 1)
- IL6ST (interleukin 6 cytokine family signal transducer)
- PTK2 (protein tyrosine kinase 2)
- HSPA9 (heat shock protein family A (Hsp70) member 9)
- B4GALT5 (beta-1,4-galactosyltransferase 5)
- DDX3X (DEAD-box helicase 3 X-linked)
- MYO10 (myosin X)
- RUNX1 (RUNX family transcription factor 1)
- FLNA (filamin A)
- ABTB2 (ankyrin repeat and BTB domain containing 2)
- CALR (calreticulin)
- CCNL1 (cyclin L1)

Decreased expression (100):
FTL PTMA TMSB10 GAPDH IFI6 IFI27 ACTG1 LPP RPL35A EXT1 MT2A EIF1 IFITM3 ISG15 IFITM1 CSTB WSB1 RPS19 SOX4 FBXO32 TPT1 LIMCH1 ZFP36L1 ENO2 HLA-B
RPS29 HSP90AA1 RPL9 RPLP2 ZSWIM6 RPS13 RPS8 RPLP1 RPL37A RPS3 S100A9 ARID4B VIM S100A6 RPS14 IFI16 MX2 PARP14 MAP3K13 MYO1E BASP1 RPS23 UQCRB TMEM165 TPM4
HSPB1 RPS25 CALM1 VCL LY6E TPI1 YY1 RPL34 HLA-A ARHGAP20 RPL31 WASF2 H3-3B RCOR1 COXFA4L3 PDLIM5 RPS27 RNF213 TXNIP RAB7A RPL36 RPS17 RBM25 RPL15 ARF4
RALA YWHAB MDK RPL32 ETV6 RPS16 WFDC2 GNAS RPL37 RPS24 ANKRD17 EIF2AK2 F3 RPL12 RPL36A RPS6 NPC2 RPL23 RPS21 B2M UBE2H WARS1 FRMD5 LDHA RBM47

Set: Temsirolimus_NCI-H2347
Temsirolimus perturbation in NCI-H2347 cell line (Tahoe Therapeutics)
